Organism: Homo sapiens
Source: Harmonizome dataset Carcinogenome Chemical Perturbation Carcinogenicity Signatures
Set type: small molecule perturbation
Association: gene-small molecule perturbation associations by differential expression of gene following small molecule perturbation
Measurement: gene expression by L1000 assay

Increased expression (44):
INPP4B P4HTM LCN2 DYNLT3 NUDT9 STIMATE SNAP25 RPL39L ABCC5 SLC25A14 CASP2 RRS1 LSR SPTAN1 IKBKE BIRC2 CCL2 BPNT2 SLC39A7 EVL PSMB8 NUTF2 DHX32 DIPK1A DDX42
TMEM123 RALY SMARCE1 RPGR CCNE2 CTSZ PPP3R1 THOC1 RBMX2 EPHA3 SP3 SMARCB1 SDC2 GNL2 EFHC1 THRAP3 NME5 ICAM3 RAB5C

Decreased expression (49):
- ST6GALNAC2 (ST6 N-acetylgalactosaminide alpha-2,6-sialyltransferase 2)
- DNAJA3 (DnaJ heat shock protein family (Hsp40) member A3)
- MRPS2 (mitochondrial ribosomal protein S2)
- NT5DC2 (5'-nucleotidase domain containing 2)
- PPP2R5E (protein phosphatase 2 regulatory subunit B'epsilon)
- KDM3A (lysine demethylase 3A)
- LDHD (lactate dehydrogenase D)
- DNM1L (dynamin 1L)
- TXNRD1 (thioredoxin reductase 1)
- PCNA (proliferating cell nuclear antigen)
- CASP8AP2 (caspase 8 associated protein 2)
- FIS1 (fission, mitochondrial 1)
- PTPRK (protein tyrosine phosphatase receptor type K)
- MGRN1 (mahogunin ring finger 1)
- AZGP1 (alpha-2-glycoprotein 1, zinc-binding)
- LOC107986346 (mitochondrial import receptor subunit TOM7 homolog)
- HPS5 (HPS5 biogenesis of lysosomal organelles complex 2 subunit 2)
- CA2 (carbonic anhydrase 2)
- LSM5 (LSM5 homolog, U6 small nuclear RNA and mRNA degradation associated)
- KXD1 (KxDL motif containing 1)
- EBI3 (Epstein-Barr virus induced 3)
- RCC1L (RCC1 like)
- MED15 (mediator complex subunit 15)
- CAVIN2 (caveolae associated protein 2)
- CDIP1 (cell death inducing p53 target 1)
- HEATR1 (HEAT repeat containing 1)
- E4F1 (E4F transcription factor 1)
- SNCA (synuclein alpha)
- TM7SF3 (transmembrane 7 superfamily member 3)
- SLC22A17 (solute carrier family 22 member 17)
- SHPK (sedoheptulokinase)
- MED22 (mediator complex subunit 22)
- BCL2L13 (BCL2 like 13)
- HMOX2 (heme oxygenase 2)
- ZNF500 (zinc finger protein 500)
- PAM16 (presequence translocase associated motor 16)
- SNN (stannin)
- TAL1 (TAL bHLH transcription factor 1, erythroid differentiation factor)
- NUP43 (nucleoporin 43)
- RNF167 (ring finger protein 167)
- FOXN1 (forkhead box N1)
- WBP2 (WW domain binding protein 2)
- WARS1 (tryptophanyl-tRNA synthetase 1)
- PACSIN2 (protein kinase C and casein kinase substrate in neurons 2)
- PSTPIP2 (proline-serine-threonine phosphatase interacting protein 2)
- MTO1 (mitochondrial tRNA translation optimization 1)
- SPSB3 (splA/ryanodine receptor domain and SOCS box containing 3)
- PLEK (pleckstrin)
- GCDH (glutaryl-CoA dehydrogenase)

Gene list: CRCGN011_HEPG2_24H:C13
maleic hydrazide 39.8 um perturbation at 24 h in HEPG2 (Carcinogenome)
